# Aire KO mouse GSE30129 sample 1676

Organism: Mus musculus
Source: Enrichr library Gene Perturbations from GEO
Set type: genes differentially expressed after knockdown, knockout, mutation or overexpression of the named gene
Resource: http://www.ncbi.nlm.nih.gov/geo/

Up-regulated or higher (479):
1700091H14Rik, 3830403N18Rik, 9430025C20Rik, A430093F15Rik, Actr6, Adck1, Adgrg1, Ahsp, AI607873, Alas2, Aldh2, Aldh3b1, Alox15, Alox5, Alox5ap, Amy2a4, Amy2a5, Ank1, Anln, Anxa2, Ap1g2, Aqp1, Aqp9, Arhgap19, Arrdc4,
Atf3, Atp1a3, Aurkb, Bcl2a1a, Bcl2a1d, Bhlhe40, Blvrb, Bmpr1a, Btbd35f12, Btbd35f2, Btbd35f5, C3, C5ar1, Ca1, Ca2, Camp, Casp1, Cbr4, Ccl3, Ccl4, Ccl6, Ccl9, Ccna2, Ccnb2, Ccr5,
Ccrl2, Cd180, Cd209a, Cd209d, Cd24a, Cd33, Cd44, Cd74, Cd79a, Cdca3, Cdk1, Cdkn1a, Ceacam1, Chi3l1, Chil3, Chst11, Ckap4, Cldn13, Clec12a, Cpa3, Csf2ra, Csf2rb, Ctla2a, Ctla2b, Ctla4,
Ctse, Ctsg, Ctsh, Cxcl10, Cxcl2, Cxcr2, Cxcr3, Cxcr5, Cybb, Cyp17a1, Cyp27a1, Ddx3y, Dlg5, Dmrta1, Dus2, Ear1, Ear10, Ear12, Ear6, Ecm2, Eif1ad15, Eif1ad4, Eif2s3y, Elane, Entpd1,
Eomes, F13a1, Fads2, Fam78b, Farp1, Fasl, Fbxw17, Fcer1g, Fcgr2b, Fcgr3, Fcrla, Fgr, Fhdc1, Flt3, Fn1, Fosb, Gadd45b, Gadd45g, Gapt, Gas7, Gem, Gm10670, Gm13375, Gm20747, Gm20806,
Gm20809, Gm20815, Gm20831, Gm20852, Gm20854, Gm20865, Gm20917, Gm3667, Gm4924, Gm614, Gm6195, Grn, Gsap, Gsto1, Gtpbp10, Gvin1, Gypa, Gzmb, Gzmk, Gzmm, H1f0, H2-Aa, H2-Ab1, H2-Eb1, H2ac4,
H2az1, H4c2, H4c6, Hba-a1, Hbb-b1, Hbb-bt, Heatr9, Hemgn, Hmbs, Hmmr, Hopx, Hp, Hspa1b, Ier3, Ifi205, Ifi30, Ifitm1, Ifitm2, Ifitm3, Ifitm6, Ifng, Igh-VX24, Igha, Ighg3, Ighm,
Ighv1-26, Ighv1-72, Ighv14-2, Ighv3-6, Igk-V1, Igk-V28, Igkc, Igkj1, Igkv1-117, Igkv1-135, Igkv10-96, Igkv4-55, Igkv4-59, Igkv4-68, Igkv4-80, Igkv6-15, Igkv6-20, Igkv6-23, Igkv8-30, Igkv9-120, Iglc3, Igsf6, Il12rb2, Il15ra, Il18rap,
Il2ra, Irf4, Irf8, Itgam, Itgax, Jchain, Kcnj8, Kcnk5, Kdm5d, Kel, Klra14-ps, Klra19, Klra20, Klra22, Klra3, Klra4, Klra5, Klra6, Klrb1a, Klrb1b, Klrb1f, Klrc1, Klrc3, Klre1, Klri2,
Klrk1, Kmo, Krtap20-2, Krtap4-1, Lce1b, Lcn2, Lgals3, Lilra6, Lilrb4a, Lilrb4b, Lix1, Lmo2, LOC100038422, LOC100043315, LOC102635190, LOC433053, LOC435333, LOC637260, Lpin1, Lrg1, Lrrk1, Lta, Ltf, Ly6d, Ly86,
Lyn, Lyz1, Lyz2, Map3k8, Mef2c, Mfsd2a, Mir223, Mir680-1, Mki67, Mmp8, Mmp9, Mpeg1, Mpo, Mpv17l2, Mrgpra2a, Mt2, Mup6, Myadm, Myb, Myo1f, Naip2, Naip5, Naip7, Napsa, Ncapg2,
Ncr1, Nfkbid, Nfkbie, Nfkbiz, Ngp, Nprl3, Ear2, Nr4a1, Nr4a2, Nsl1, Nxpe2, Olfr908, Or10ak11, Or1ad8, Or1e17, Or1j14, Or2ak5, Or2d2b, Or4a78, Or4c3, Or4f56, Or4k2, Or4k36, Or4k50, Or4p22,
Or52a5, Or5ak20, Or5d36, Or5d46, Or5e1, Or5p56, Or5p66, Or5v1b, Or5w1, Or6c66, Or8b41, Or8b49, Or8g4, Or8j3b, Or8k16, Or8k20, Or8k38, Osbpl3, Pclaf, Pdzk1ip1, Pglyrp1, Phlda1, Pik3ap1, Pilra, Pilrb1,
Pira2, Pirb, Plbd1, Pld4, Plek, Plk1, Pltp, Potefam3a, Pou6f1, Ppm1j, Prg2, Prl, Prtn3, Psma2, Ptprj, Qrfp, Rbmy, Rdh9, Retnlg, Rex1bd, Rhag, Rhd, Rilpl2, Rnase6, Rnf157,
Rnf39, Rnf43, Rny3, Rpa3, Rpl10l, Rrm2, Rsad2, Runx2, Ryk, S100a1, S100a4, S100a6, S100a8, S100a9, S1pr5, Samd3, Cd36, Scart1, Scd1, Scpep1, Selp, Serpina3f, Serpinb1a, Siglech, Sirpa,
Slamf7, Slc10a4, Slc14a1, Slc4a1, Slc6a9, Sly, Smim26, Smim3, Smpdl3b, Smr3a, Snca, Snora70, Snord115, Snord116, Snord118, Snord14e, Snord33, Spag5, Spi1, Sprr2a2, Sptb, Srsy, Ssty1, Ssty2, St3gal5,
Stom, Sulf2, Syk, Tasl, Tbx21, Tcf4, Tgfbi, Thbs1, Tigit, Tlr13, Tmem163, Tnfrsf9, Tpx2, Trav12-2, Trem1, Trem3, Tsen15, Tsen2, Tshz3, Tspan33, Tspan4, Tspo2, Ttc39b, Txk, Tyrobp,
Ube2c, Ube2l6, Ugt2b38, Unc93b1, Utf1, Uty, Vmn1r-ps79, Vmn1r107, Vmn1r132, Vmn1r139, Vmn1r142, Vmn1r143, Vmn1r148, Vmn1r149, Vmn1r151, Vmn1r152, Vmn1r155, Vmn1r157, Vmn1r158, Vmn1r159, Vmn1r165, Vmn1r179, Vmn1r180, Vmn1r2, Vmn1r204,
Vmn1r223, Vmn1r246, Vmn1r30, Vmn1r52, Vmn1r58, Vmn1r93, Vmn2r19, Vmn2r30, Vmn2r33, Vmn2r34, Vmn2r35, Vmn2r42, Vmn2r43, Vmn2r48, Vmn2r51, Vmn2r75, Vmn2r85, Vmn2r86, Vmn2r99, Wfdc17, Xcl1, Zbtb10, Zdhhc2, Zeb2, Zfp455,
Zfp600, Zfp781b, Zfp985, Zik1

Down-regulated or lower (121):
1700102P08Rik, 9530009G21Rik, A530021J07Rik, A530040E14Rik, Abca1, Ccr9, Actc1, Acvrl1, Ahdc1, Angel1, Ankrd55, Ar, Arhgap31, Astn2, Bace1, Bbs10, Camkk1, Cd86, Chmp1b2, Cpm, Crtc3, Cul7, Cyb561d1, D230041D01Rik, Dag1,
Ddit4, Defb5, Dele1, Dpysl2, Dtx1, Dvl2, Eng, Extl3, Gm14430, Gm17449, Gpr68, Gria3, Gsdma, Gstz1, Hyls1, Icosl, Ifi209, Ifi27l2a, Ifit1, Igf1r, Itgae, Kdm5c, Klf17, Krtap5-1, Lhfpl5,
Lrig1, Lrrc47, Mela, Mir383, Mir675, Mir687, Mir688, Mtss1, Nab2, Nanos1, Nckap1, Neto2, Oas1a, Oas2, Oasl1, Or10x1, Or12e13, Or2a57, Or2ak7, Or5h24-ps1, Or6c203, Or6c8, Osbpl11, Pde3b, Pepd,
Ggt1, Phf23, Phlpp1, Plekho1, Pmepa1, Pramel27, Prdm15, Prss43, Pyy, Rab11fip1, Rflnb, Rfx7, Rtn4rl1, Scarna13, Scn2b, Semp2l2b, Acat2, Spen, Sprr1b, St8sia1, Stab2, Stk38l, Terf2ip, Tet1, Tgfbr3,
Timp2, Tmem184b, Tnfrsf22, Trat1, Trpv5, Tspan5, Ttc7, Tuft1, Tyw2, Usp18, Usp31, Vmn1r174, Vmn2r87, Vmn2r96, Xist, Xkrx, Zc3h10, Zc3h12b, Zfp1008, Zfp825, Zfp874b

Study: GSE30129
